genistein 5280961 mouse GSE2889 sample 3604
Mus musculus, Enrichr library Drug Perturbations from GEO

Study: GSE2889
Set type: genes differentially expressed after treatment with a drug or compound
Resource: http://www.ncbi.nlm.nih.gov/geo/

Up-regulated or higher (163):
1200015M12Rik 1200016E24RIK 2700079J08Rik 3930401B19Rik Acadvl Actb Apobec3 B2m BC094435 C1qa C1qc C3 Cbr2 Ccl25 Ccl8 Cd74 Cfd Cmip Cox8b Crip3 Cstb Ctdsp1 Ctsl Cxcl12 D17H6S56E-5
Dtx3 E430024C06RIK Eef1a1 Eef1g Eef2 Eif3b Eif5a Enpep Epcam Erdr1x Ero1a Fabp4 Fabp5 Fasn Fau Fcgbp Fkbp5 Fth1 Ftl2-ps Gas6 Gm10335 Gm16374 Gm3579 GM3601 Gm4076
Gm5805 Gm8225 Gpi1 Grn H19 H2-Aa H2-Ab1 H2-D1 H2-K1 H2-Q7 H2ac23 Hadhb Hba-a2 Hbb-b1 Hectd1 Hmga1b Ifitm3 Ifngr1 Igkv6-23 Igkv8-30 Iqgap1 Isg20 Itgb7 Jchain Krt18
Laptm4a Lck Lgals3 Lifr Limd2 LOC100044627 LOC100503721 LOC100504949 LOC665506 Lpl Man1a Man2a1 Mt2 Psap Ngp Npc2 Npepl1 Ear2 Pax1 Pfn1 Plac8 Pltp Polr2a Ppia Prss16
Psmb9 Ptma Rack1 Rcsd1 Rere Retnla Rhob Rpl10 Rpl10a Rpl17-ps10 Rpl23 Rpl23a Rpl28 Rpl3 Rpl31-ps12 Rpl31-ps17 Rpl4 Rpl41 Rpl5 Rpl6 Rpl7a Rplp2 Rps11 Rps14 Rps16-ps2
Rps17 Rps18-ps6 Rps2 Rps26 Rps28 Rps29 Rps3 Rps3a1 Rps4x Rps5 Rps6-ps4 Rpsa S100a8 Scd1 Selenop Serinc3 Slc38a1 Sprr2a1 Sprr2a2 Tbata Tcf7 Tcl1b3 Thrsp Tma7 Tmbim6
Tmsb4x Tpt1 Trgv1 Trgv3 Trgv4 Trpc4ap Tuba1b Txnip Ubb-ps Uba52 Ucp1 Vcam1 Zfp36l2

Down-regulated or lower (437):
Ran, Cdc42, Ccnb2, Rbbp7, Clic1, Copa, Ctbp1, Sh3bgrl3, Capza1, Gm5526, Uqcrh, Itm2a, Septin7, Rpl27, Rps27a, Polr1h, Rap1a, Dnajc15, Rps10, Eif4h, Hnrnpa3, Psenen, Pam16, Ncaph, Nup107,
Stk17b, Akr1b1, Actr3, Cd52, Dmac1, Mki67, Cdc6, Tipin, Cops3, Kpna2, Myl12a, Taldo1, Sec11c, Rgs14, Coro1a, Snrpe, Chic2, Srrt, E2f8, Hnrnpm, Ppp2ca, Pcbp1, Ncapd2, Selenoh, Sit1,
Immp1l, Fkbp1a, Tcf12, Chordc1, Pbdc1, Hmgb1, Btg1, Gabarapl2, Atp5f1e, Hsph1, Ccna2, Elavl1, Sar1b, Snrpd2, Mrto4, Rrm1, Rpl14-ps1, Snrpa, Fdps, Pptc7, Snrnp27, Bud31, Psma7, Clns1a, Cd8b1,
Rpl35a, Mad2l1, Rpl13a, Snrpd1, Rnaset2a, Erh, Higd2a, Timm23, Rps13, Rag2, H3f3a, Hmgn2-ps1, Sqle, Gm12481, Cpne1, Slc38a2, Vdac2, Gm10221, Ndufb7, Psma6, Rbmxl1, Eif4a1, Cnot6, Cox7a2, Rps15a,
Fh1, Srsf11, Smc2, Cox4i1, Rpl13, Cd8a, Rps9, Gm6788, Hmgn1, Cks1b, Snx17, Cct6a, Ndufa3, Emg1, Usp1, Mrpl32, Trp53inp1, Mcts1, Chchd2, Eif3e, Cenpa, Cox6c, Selenok, Zranb2, H2az2,
Mcm4, Ssbp2, Tcra, Stard3, Hnrnpf, Ndufa8, Rgcc, Pcna, Rpl36, Pebp1, Elob, Sumo2, Ppid, Hmgcs1, Ostc, Atl2, Chmp5, Mia2, Nedd8, Hsp90ab1, Spcs2, Rbm17, Hat1, Ube2c, Egr1,
Hmox2, Atp5mj, Ints11, Ndufb5, Atp5mf, Ciao2b, Mrfap1, Naca, Eef1e1, Uqcrc2, Ppp1ca, Gm12191, Ccng2, Saraf, Snhg8, Cnn2, Atp5me, Rps25, Cox6a1, Atp5pd, Tomm20, Rps27l, Atp6v1f, Cyb5a, Rmnd5a,
Dck, Itgb2, Matr3, Rpa1, Myl6, Tomm5, Tpm4, Rpl37rt, Tfam, Swi5, Gnb2, Tmco1, Dek, Mrpl20, Rhoa, Cggbp1, Top1, Prc1, Akirin1, Oaz1-ps, Sft2d1, Impdh2, Rap1b, Arpc3, Eif3d,
Pank3, Dgkz, Uba2, Hspa8, Mrpl22, Rps7, Chchd1, Ngdn, Nudt5, Slc16a1, Smc4, Selenof, Rpl18, Fen1, Banf1, Chtop, Prdx2, Dnaja1, Rpa3, Tra2b, Rac2, Sf3b3, Ppp1cc, Hint1, Actl6a,
Ccr9, U2af2, Phf5a, Depdc1a, Peli1, Gmnn, Lbr, Nptn, Ndufc2, Rps8, Snu13, Xlr4c, Polr2i, Rrm2, Dynlt1a, Lamtor5, Clk1, Rad21, Dnajb1, Taf9-ps, Clta, Llgl1, Ahsa1, Pomp, Eif4a2,
Rpl35, Hnrnpd, Psma2, Edem1, Nudt21, Rps21, Sub1, Cox6b1, Ppp1r8, Psma3, Stk38, Gapdh, Pbrm1, Mrpl24, Cep20, Arln, Abracl, Scd2, Rpl22, Lsm8, Ppp4c, Atp5mk, Rpl12, Rnf145, Atp6v0c,
Cdc20, Nop10, Ccnd3, Ankrd44, Fbl, Pdcd10, Vbp1, Pbk, Ap3s1, Manf, GM20253, Uqcrfs1, Polr1d, Atp5pf, Nme1, Tnk2, Jpt1, Eif3i, Slbp, Pdcd6, Spcs1, Ddx54, Dynll1, AI504432, Actg1,
Mdh2, Csnk2b, Ablim1, Psmb6, Psmc2, Trat1, Psmc3, Arl6ip1, Cdk1, Paip2, Mcm7, Nsfl1c, Trim59, Ets2, Polr2k, Edf1, Dhx15, Bcl11b, Cdk2ap1, Hspd1, Pclaf, H2ax, Mrps14, Stag2, Mcm2,
Nutf2, Clptm1l, Ezh2, Eif3f, Serp1, Stip1, Msh6, Sem1, Smarcd2, Cks2, Srsf3, Cdca7, Prkar1a, Ndufb4, Stk26, Top2a, Hdac1, Cd24a, Snrpg, Srsf2, Lsm3, Calm2, Nup153, Cacybp, Tnfaip8,
Dpy30, Serf2, Cnot8, H2az1, Gm10269, Rps12, Ndufb11, Nabp1, Ndufa1, Gm11847, Cmpk1, Dtymk, Sap18b, Lrrc42, Ociad1, Dut, Ubald2, Anp32b, Srp14, Trav9d-3, Cdk2, Smu1, Plgrkt, Oga, Cbx4,
Eif1b, Idi1, Eif1, Zfp422, Rpl17-ps9, Rpl21, Atad2b, Rsrp1, H3f5, Mrpl30, Trim28, Gpx1, H3f3b, Sacm1l, Skp1, Topbp1, Anp32e, Itk, Gm6402, Endou, Ltb, Taf9, Ldhb, Cbfb, Pfdn6,
Tfdp1, Txn1, Sash3, Gimap6, Cct2, Bzw1, Rbm3, Mob4, Ube2e1, Mat2a, Snrpc, Hnrnpll, Brk1, Srsf7, Sla, Tuba1a, Hsp90aa1, Dock2, Trir, Ube2a, Oser1, Rpl27a, Rpl36a, Rpl36al, Mrpl18, Lgals1,
Ndufc1, Rplp0, Magoh, Cct5, Srsf1, Dnajc8, Phpt1, Gpbp1, Selenot, Med30, Hspe1
